# SGK1

Organism: Homo sapiens
Source: Harmonizome dataset LINCS L1000 CMAP CRISPR Knockout Consensus Signatures
Set type: gene perturbation
Association: gene-gene associations by differential expression of gene A following perturbation of gene B
Measurement: gene expression by L1000 assay

serum/glucocorticoid regulated kinase 1. This gene encodes a serine/threonine protein kinase that plays an important role in cellular stress response. This kinase activates certain potassium, sodium, and chloride channels, suggesting an involvement in the regulation of processes such as cell survival, neuronal excitability, and renal sodium excretion. High levels of expression of this gene may contribute to conditions such as hypertension and diabetic nephropathy. Several alternatively spliced transcript variants encoding different isoforms have been noted for this gene. [provided by RefSeq, Jan 2009] (NCBI Entrez Gene Database, 6446)

Increased expression (250):
LSM5, XIC, IFI44, MX1, IFI44L, GBP1, BST2, IFIT1, NIBAN1, ISG15, SFRP1, IFI27, MXRA5, CFD, COL15A1, COL5A2, CTSK, CXCL10, XAF1, MX2, IFI6, GNG11, DPYD, SFRP4, IFI16,
FABP4, OAS3, SVIL, ZFPM2, PMP22, GAS1, MEIS2, STAT1, GBP2, MMP2, PDGFRL, MTUS1, GOLGA8A, COL14A1, DPYSL3, PLOD2, RSAD2, IFIT3, ASPN, SLCO3A1, TGFBR3, KCTD12, CCNA2, OAS2, PDE10A,
HERC5, EFEMP1, RIGI, IGF2BP3, NOTCH2, ALDH1A3, SEMA3C, OSR2, GSTM3, KDM6A, GABRE, GNAS, ELP1, HOXC6, PCSK5, TFAP2C, ARHGAP29, DDR2, ADGRG6, MATN2, SNAI2, ESR1, GATA6, PNMA8A, COL4A5,
PLN, LUM, MDFIC, GREM1, DHRS2, IGF1, CALD1, SCUBE2, LOX, CILP, RBMS1, DCN, CXCL11, ADGRL2, MOCOS, PDE8A, AMIGO2, CGRRF1, NELL1, ISLR, TMED5, IL11RA, F13A1, PKN2, TGFB1I1,
PDGFC, SPON2, RBM26, AHNAK, CD99, PLXNC1, IRF9, FUT8, IRS1, CEP170, PEG3, PCP4, PLS3, CAV1, GRK5, ESYT1, LEF1, DDX60, GOLM1, TNFSF4, IL6ST, LAMA4, DPT, MGP, FOXF2,
DNAJA3, HACD3, SAMHD1, NIT1, THBD, SNX7, COL3A1, FUBP1, CCNB1, PDIA4, TIMP3, PDZRN3, CRABP2, GIMAP6, DDX3X, PFDN4, BID, NBPF10, CLEC2B, PLAT, TFPI, CCL8, HSPA5, ANO1, USP18,
SRPX, CSDE1, YAP1, PTGER3, FERMT2, CD55, MFAP4, ZEB1, DUOX2, CXCL9, SELL, SLC43A3, OAS1, ADIPOQ, CD163, NRIP1, COL16A1, MPDZ, EGFL6, RTN2, CPE, NHS, TBL1X, SSPN, SYNM,
ARHGAP32, LGALS3BP, REG1A, SLC39A6, IFIT5, ZNHIT6, THBS4, COL11A1, FNBP1, HDGFL3, LY6E, WWC3, FSTL1, CD40, PTGIS, SUB1, STC2, SGCD, HNRNPH1, CDC42SE1, ERBIN, EIF4G1, MCFD2, PRRC2C, PPP1R12A,
COL10A1, ZDHHC17, FBN1, EFR3A, PKIA, SEC23A, SLC24A3, RIN2, IARS2, SC5D, CD302, SRSF11, SLC25A24, NPM3, TSPYL5, ANK2, ANXA3, LAMB1, WIPF1, YTHDC2, SLC31A2, SERPINF1, FRY, PANX1, GLT8D2,
STARD13, DYNLL1, SNX1, DOCK9, PTPRK, COL5A1, AHCYL1, RNF38, CTSH, WT1, FNDC3A, AOC3, CCDC86, ARMCX3, OGN, NEDD4, STAM, NUP50, MFAP2, MMP11, MIR22HG, SAMD9, MPPED2, FILIP1L, CDC42

Decreased expression (249):
LTF, S100P, CLDN10, PCNA, RPS4Y1, BBOX1, SLC1A1, TXNDC9, CD9, S100A9, BAMBI, RHOB, SLC26A2, FGFR3, FASN, AOC1, CYBA, AKR1C3, TUBB4B, FOXG1, SERPINB6, PYGB, SLPI, NEBL, ICA1,
MAP7, COG2, MUC5B, QPCT, SORBS2, CST7, GALNT14, TARBP1, PROM1, H2AC25, RAB13, HSPA2, ID1, CXCL14, BIRC5, ELF3, SNCA, EAF2, SLC44A4, FGGY, TUBB3, SATB2, PADI2, FABP7, AGT,
SLC5A6, EIF1AY, PKM, GPX3, SLC27A2, HSP90B2P, SORBS3, SNAP25, SNRPB, TCTA, SDC4, GBA3, SERPINE2, ENTPD6, FXYD2, SLC3A1, S100A8, CD59, ETFB, S100A12, KDM5D, PIP5K1B, ZMAT3, APMAP, ETHE1,
SLC15A2, TSPAN1, TALDO1, CRYM, BCL2L1, EZR, CLU, PCK1, TSPAN12, IDH2, ITM2C, MZB1, GPX4, PLPP3, AKR1C1, CAPNS1, CHKB, AKR1C2, EMX2, ASRGL1, MSRB1, SEL1L3, UCHL1, UBE2S, CHI3L1,
SAT1, HMGCS2, EIF4A3, ALDH5A1, H1-2, MSMB, RPS6KA1, DNASE1L3, BASP1, FAM107A, DDX3Y, TUBB2A, DNAJC15, SLC22A4, RPS5, ID3, DRC9, ZIC1, GSTP1, ALDH8A1, KCNJ16, SERPINA1, AMACR, CCDC85B, AKIRIN1,
SPON1, CEACAM1, CCT7, CENPX, SCRG1, FERMT1, CD81, NARF, HSD17B11, CRIP1, IRAG2, EPHX1, RUVBL2, AQP3, COX5B, GPX1, CRYAB, SLC17A3, GFAP, SMARCD2, MEF2C, KRAS, BIN1, AP2M1, POLR2L,
PLCG2, CYP3A5, INHBA, CD58, CD177, ARG1, SCD, HS1BP3, CCDC81, CRIP2, TRIB2, CLIC3, TCL1A, SLC14A1, QPRT, VCAM1, NQO1, PAFAH1B3, GFUS, TUBA4A, NNMT, EPS8L2, HP, MIPEP, USH1C,
XYLT1, CP, NPTX2, TP53I3, NRXN2, S100A7, ABCB1, CAMK2N1, NUSAP1, BEX1, BPI, ODC1, PXMP2, IER5, ENO1, ARPC1B, GPI, CXADR, STARD7, ASXL2, NEU1, CLDN3, UROS, ATP6V1F, COG7,
HSD17B10, CD151, FXYD3, TSPO, NPY, UQCRC1, BCL11A, ADAM28, COX15, MRPS16, CSTB, BAALC, SLA, OGDHL, BUD31, PRR7, BPGM, GLYAT, DCXR, SOSTDC1, DNAJC12, SDHAF3, TCIM, KAZN, PTPRN2,
FLOT2, CLCN3, ALDH1A1, ACAA2, DNTT, CXCL13, MYB, MGMT, GADD45G, ACOT13, KRT16, PAH, NPAS2, HTATIP2, RELB, CREB3L1, PITPNC1, FSCN1, LRRC23, COX6B1, NBAS, SCNN1A, ORM1, POLR2I

Link: https://ncbi.nlm.nih.gov/gene/6446
